# EBAG9

Organism: Homo sapiens
Source: CM4AI KOLF21J CRISPRi Gene Perturbation Atlas, Harmonizome

Up-regulated genes (225):
SLC26A3, GOLGA8B, HES7, CIDEA, NCF1, CD300LG, IER5L, SCFD2, LRRC9, NXNL2, GCNT3, FMOD, DNAH17, SLC35F1, MYOM3, CD1C, SEPTIN14, CLEC9A, PDE6C, ZC2HC1B, CNBD2, CSTL1, CELA2A, ACSL5, SPAG8,
BRCC3, SACK1F, SH2D1B, KBTBD2, NIPAL4, SYT1, PDGFRB, C1QL2, IZUMO1, GREP1, SLC22A8, ANKRD33, MPZL1, AGR2, REST, WDR64, CHRNA1, ASIC3, LOXL4, SCEL, TP53TG5, EDAR, TSPOAP1, P2RY6, GTF2A1L,
OLFML1, CCL27, OR56A4, CDC25C, KNG1, GIMAP4, ESM1, ZCRB1, SMKR1, MMP10, NLRP6, CLPS, PNMA5, PIGZ, POLR1G, CNTN1, C1orf185, PCDHA3, OR52P1, GLYATL1B, TAS2R5, SLC17A3, MAP1LC3C, ST13, FNDC9,
VEGFD, FRK, MGP, EQTN, COL15A1, KCNK15, SLC30A2, CLDN9, OR52A5, VWA3B, CIMAP1B, STX11, EIF3F, SPOCK2, MMP14, CEACAM16, KIAA1328, IRX5, GID8, TFIP11, ANXA10, REEP6, ALG10B, IL5RA, RHOT2,
FNIP1, WDR87, ABRA, GOLGA6B, SPEM2, CHGB, RND1, SIRT2, ZNF534, PDF, CD8B2, NAA11, RBP7, ABCA10, NREP, MAB21L2, SLFN11, ZCCHC2, BMP3, TONSL, ESPNL, SIGLEC9, MAP1B, RASA4, SMIM23,
CREB3, APOM, ZNF687, SMYD1, FAM204A, SSBP2, PAAF1, SP6, CRYBB2, IL22RA1, FOXP4, PCDHAC2, TSHZ1, TRIM16, CMTM5, CIAO2A, FAM186A, ZBP1, TSR3, TSPYL6, RNF17, EXOC4, ZNF281, ADAMDEC1, NUFIP1,
HAUS2, MPHOSPH8, GPHRB, PPT2, PVRIG, MUSK, PRSS21, NBPF9, CD244, PROC, ATP2B4, FCGR3B, DMRTA2, KDM4D, KCNA5, PCDHGC4, DSCAM, SERPINB7, KCNH5, ITIH2, ATOH1, SPATA46, PIH1D1, ZSWIM2, CAPN14,
KCNA6, ZNF32, LYZL4, HPS1, TREX2, PADI3, UNC45B, UBA7, CEP350, PRSS57, SPMIP7, USP36, TBXA2R, PAX6, CPHXL2, RANBP3L, LRRC72, MCOLN3, NAT16, FOXN1, CYP4F12, GDF10, DNAAF8, ZNF84, ADAM8,
RNF217, ADAMTS5, ITK, PHC2, TOMT, CHAC2, SERPINB2, IRX4, MAPK11, H2AC1, PSORS1C2, CABP7, TEFM, TMA7B, GARIN2, NXPE1, DMRT1, TBX22, TRIM73, CD48, PCDHGA2, SLC6A1, GK3, CALML6, TNFRSF6B
